Organism: Homo sapiens
Source: Enrichr library LINCS L1000 Chem Pert
Set type: genes differentially expressed after treatment with a drug or compound
Resource: https://clue.io/

Up-regulated or higher (78):
- TFPI2 (tissue factor pathway inhibitor 2)
- ADAM10 (ADAM metallopeptidase domain 10)
- S100A2 (S100 calcium binding protein A2)
- NRP1 (neuropilin 1)
- CD24 (CD24 molecule)
- CYP4B1 (cytochrome P450 family 4 subfamily B member 1)
- CD74 (CD74 molecule)
- ALCAM (activated leukocyte cell adhesion molecule)
- C1orf54 (chromosome 1 open reading frame 54)
- CLIC1 (CLIC family member 1)
- SHANK2 (SH3 and multiple ankyrin repeat domains 2)
- ISG15 (ISG15 ubiquitin like modifier)
- VTCN1 (V-set domain containing T cell activation inhibitor 1)
- NMU (neuromedin U)
- ID1 (inhibitor of DNA binding 1)
- LTBP3 (latent transforming growth factor beta binding protein 3)
- VEGFA (vascular endothelial growth factor A)
- ITPR3 (inositol 1,4,5-trisphosphate receptor type 3)
- SPATS2L (spermatogenesis associated serine rich 2 like)
- COL6A3 (collagen type VI alpha 3 chain)
- MEF2C (myocyte enhancer factor 2C)
- SST (somatostatin)
- TNC (tenascin C)
- KRT19 (keratin 19)
- LAPTM4B (lysosomal protein transmembrane 4 beta)
- FOLR1 (folate receptor alpha)
- SERPINF1 (serpin family F member 1)
- CFB (complement factor B)
- ANK3 (ankyrin 3)
- IFI6 (interferon alpha inducible protein 6)
- EFNB2 (ephrin B2)
- PRKAR2B (protein kinase cAMP-dependent type II regulatory subunit beta)
- COASY (Coenzyme A synthase)
- STEAP3 (STEAP3 metalloreductase)
- PNMA2 (PNMA family member 2)
- LGALS3BP (galectin 3 binding protein)
- MMP7 (matrix metallopeptidase 7)
- MT1E (metallothionein 1E)
- PLVAP (plasmalemma vesicle associated protein)
- FRZB (frizzled related protein)
- CTSH (cathepsin H)
- HPGD (15-hydroxyprostaglandin dehydrogenase)
- PLAT (plasminogen activator, tissue type)
- ADIRF (adipogenesis regulatory factor)
- CCND1 (cyclin D1)
- SPATA20 (spermatogenesis associated 20)
- ALDH1A3 (aldehyde dehydrogenase 1 family member A3)
- ADORA2B (adenosine A2b receptor)
- DDIT4 (DNA damage inducible transcript 4)
- IGFBP6 (insulin like growth factor binding protein 6)
- XIST (X inactive specific transcript)
- GPX3 (glutathione peroxidase 3)
- MX2 (MX dynamin like GTPase 2)
- NQO1 (NAD(P)H quinone dehydrogenase 1)
- CXCL14 (C-X-C motif chemokine ligand 14)
- MT1F (metallothionein 1F)
- CRABP2 (cellular retinoic acid binding protein 2)
- CPE (carboxypeptidase E)
- FEZ2 (fasciculation and elongation protein zeta 2)
- LPL (lipoprotein lipase)
- PTN (pleiotrophin)
- BHLHE40 (basic helix-loop-helix family member e40)
- PITX1 (paired like homeodomain 1)
- FABP7 (fatty acid binding protein 7)
- KDELR1 (KDEL endoplasmic reticulum protein retention receptor 1)
- CDH6 (cadherin 6)
- TBX2 (T-box transcription factor 2)
- ABCA1 (ATP binding cassette subfamily A member 1)
- PRKX (protein kinase cAMP-dependent X-linked catalytic subunit)
- STX1A (syntaxin 1A)
- ATP6V1A (ATPase H+ transporting V1 subunit A)
- CLDN10 (claudin 10)
- CERS6 (ceramide synthase 6)
- PRKCI (protein kinase C iota)
- PSPH (phosphoserine phosphatase)
- MICAL2 (microtubule associated monooxygenase, calponin and LIM domain containing 2)
- MAPK13 (mitogen-activated protein kinase 13)
- EIF5A (eukaryotic translation initiation factor 5A)

Down-regulated or lower (72):
S100A10, CCL2, ID2, OSR2, KDM3A, EIF1AY, KLF6, DUSP14, NEDD9, NCF2, TFAP2A, RHOB, PTGDS, MYBL1, PCNA, JADE1, TGFBR3, RNH1, ARID5B, ADM, PDLIM5, DDX3Y, TGIF1, SRGN, CCL4,
ARL4A, SLC31A2, SAP30, PMAIP1, CITED2, ELANE, RORA, CCNE2, GCH1, RLIG1, IL32, RPS4Y1, ZFP36L2, CCNF, MAT2A, NKX3-1, CLIC3, KDM5D, EFNA1, RBPJ, BAMBI, THBS2, EDN1, TUFT1, DAB2,
GATA3, HSPA1A, CDC25A, TMPO, TLE4, POLG2, BASP1, DTL, HSPA2, GADD45B, MAP7, KLF4, TFAP2C, SULF1, HILPDA, RRM2, POU4F1, SOX4, KLF11, AURKA, AMOTL2, SCGB2A2

Gene list: LJP005 HS578T 3H-CYT387-10
